Gene list: LJP005 SKBR3 24H-foretinib-0.37
Species: Homo sapiens
Database: Enrichr library LINCS L1000 Chem Pert
Set type: genes differentially expressed after treatment with a drug or compound
Resource: https://clue.io/

Up-regulated or higher (21):
ACSL1 ADIRF ALDH1A3 APOD C2CD2 CAPN2 ENPP2 GATM H1-2 HSP90B1 IGHM MME PLCB1 S100A12 SCGB1D2 SCGB2A1 SPARC SPP1 TFF1 TFF3 XIST

Down-regulated or lower (46):
- AKR1B10 (aldo-keto reductase family 1 member B10)
- AKR1C3 (aldo-keto reductase family 1 member C3)
- AMIGO2 (adhesion molecule with Ig like domain 2)
- AREG (amphiregulin)
- C1orf116 (chromosome 1 open reading frame 116)
- CA12 (carbonic anhydrase 12)
- CCL2 (C-C motif chemokine ligand 2)
- CCN1 (cellular communication network factor 1)
- CCN2 (cellular communication network factor 2)
- CHI3L1 (chitinase 3 like 1)
- CXCL8 (C-X-C motif chemokine ligand 8)
- DDX3Y (DEAD-box helicase 3 Y-linked)
- DICER1 (dicer 1, ribonuclease III)
- EIF1AY (eukaryotic translation initiation factor 1A Y-linked)
- FCER1A (Fc epsilon receptor Ia)
- GCLC (glutamate-cysteine ligase catalytic subunit)
- GPX3 (glutathione peroxidase 3)
- HLA-DPA1 (major histocompatibility complex, class II, DP alpha 1)
- IL32 (interleukin 32)
- JAG1 (jagged canonical Notch ligand 1)
- KRT14 (keratin 14)
- KRT17 (keratin 17)
- KRT5 (keratin 5)
- KRT6B (keratin 6B)
- LAMB3 (laminin subunit beta 3)
- LAMC2 (laminin subunit gamma 2)
- LIPG (lipase G, endothelial type)
- LTBP1 (latent transforming growth factor beta binding protein 1)
- LTBP2 (latent transforming growth factor beta binding protein 2)
- MET (MET proto-oncogene, receptor tyrosine kinase)
- MYH10 (myosin heavy chain 10)
- MYLK (myosin light chain kinase)
- OPN3 (opsin 3)
- PPP1R3C (protein phosphatase 1 regulatory subunit 3C)
- PTHLH (parathyroid hormone like hormone)
- S100A2 (S100 calcium binding protein A2)
- SATB1 (SATB homeobox 1)
- SERPINE2 (serpin family E member 2)
- SHB (SH2 domain containing adaptor protein B)
- TAGLN (transgelin)
- TGFA (transforming growth factor alpha)
- TGFBI (transforming growth factor beta induced)
- TM4SF1 (transmembrane 4 L six family member 1)
- TPM1 (tropomyosin 1)
- TPSAB1 (tryptase alpha/beta 1)
- WEE1 (WEE1 G2 checkpoint kinase)
